LJP007 MCF7 24H-HG-14-10-04-0.37
Homo sapiens, Enrichr library LINCS L1000 Chem Pert

Set type: genes differentially expressed after treatment with a drug or compound
Resource: https://clue.io/

Up-regulated or higher (38):
ENPP1, FHL2, SCARB2, IGFBP7, ADM, SGK1, DSP, TNFSF10, CDC42, NID1, TFPI, WAC, HSD17B11, CITED2, CCN2, CCNG2, MARCKSL1, SPOCK1, IFITM1, MARCKS, VIM, CLEC2B, AMOTL2, DAXX, PSPH,
PIH1D1, HNMT, IL6ST, ADD3, DAB2, TAP1, GSTM3, DEPTOR, CRIM1, H2AC6, SCUBE2, DUSP6, AQP3

Down-regulated or lower (24):
TMX4, TMEM47, TIGAR, AKR1B10, COPS7A, UBE3C, CREG1, SERPINA1, FIS1, USP7, AK1, ODC1, NMU, ACSL1, SNRPB, RAD51C, HLA-DPA1, ALOX5, JMJD6, SULF1, PHGDH, KIF14, LAPTM5, IDH3B
